# PRPF4B

Organism: Homo sapiens
Source: Harmonizome dataset CM4AI KOLF21J CRISPRi Gene Perturbation Atlas
Set type: gene perturbation
Association: gene-gene perturbation associations by differential expression of gene A following perturbation of gene B
Measurement: gene expression by RNA-seq

pre-mRNA processing factor 4B. Pre-mRNA splicing occurs in two sequential transesterification steps, and the protein encoded by this gene is thought to be involved in pre-mRNA splicing and in signal transduction. This protein belongs to a kinase family that includes serine/arginine-rich protein-specific kinases and cyclin-dependent kinases (CDKs). This protein is regarded as a CDK-like kinase (Clk) with homology to mitogen-activated protein kinases (MAPKs). [provided by RefSeq, Jul 2008] (NCBI Entrez Gene Database, 8899)

Increased expression (1000):
CHST6, OGFR, PTCH2, GOLGA8A, EVI2A, LRIF1, ZNF304, IFT81, SMPD2, PLA2G6, NKAIN4, GBX1, CPN1, ADCY6, TSPAN17, HPCA, SLC25A35, EEF1A2, THRA, TRPT1, LYPD3, RGS2, BCL2L11, TMEM185B, KLC4,
NRP1, EPHA4, EPHA2, CD200R1, MAT1A, TCTA, RNASEH2A, ABCB1, FANK1, FAM111B, ILDR1, NTF3, LRP2BP, IL15, ZNF140, KCNN4, STAT5A, RUMY3, MUC16, LRRN3, ANKFN1, PHF2, C2CD4B, VARS2, ZFPM2,
CREG1, SH2D4B, C11orf16, SCRN3, SCX, JAKMIP1, SMIM24, PXMP4, NAALADL1, LZTR1, SNTA1, EFCAB5, RABGGTA, CEBPA, UBE2L6, FAM8A1, RHEBL1, PNP, MECOM, RHPN1, ENDOV, FRZB, TMCC3, STBD1, SKAP1,
MANEA, BANK1, CNBD2, KPNA7, MGST2, CDO1, ACSM3, PICK1, SLC27A2, ACKR1, CARD8, CHRM5, KCNJ12, APOL2, LAMP3, PARP15, IL10RB, EVI5L, SLCO1C1, GRIK3, SLC22A5, ADAM28, WNT5A, TRMT10A, TCF19,
LMCD1, WDR24, IQSEC3, ADAMTS17, RHOG, ZNF486, NRSN2, TWIST2, PVALB, PFKFB4, LTBR, SLCO6A1, SDC3, DGKQ, TRIB3, RASIP1, SH3GL2, DCLRE1B, STEAP3, ABCA5, ZBTB26, INTS5, TCEAL5, CHD1L, DBNL,
RHD, PLEKHM1, GPRIN1, SLC44A3, IDUA, LGR5, ZBTB32, MX2, CR2, CA10, TNS1, USP51, CACNB3, CA2, RGL2, TRPV1, CXCL5, LIPT2, DNASE2, ZNF234, ZNF230, FBXO8, EML6, PROCA1, NUDT9,
SLC16A7, CACNA1H, BMP8B, SLC15A1, SH3BP5L, QRFPR, PROB1, MCM9, MRPL53, C1orf226, BICC1, IPCEF1, ZNF665, EHD3, CRB2, EGFL8, EXO5, AGMAT, GOLGA1, PLEKHG2, BLACAT1, ZNF780A, CPPED1, FAM3B, CPNE5,
ZNF174, EFHB, PLEKHO2, PCDHGA10, CTBS, IL1RAPL1, OR1F1, PLCXD2, IFIT5, C5orf58, LYSMD2, CIDEB, TMEM233, CTU1, TVP23A, AIFM1, MTMR6, OR2A14, ZNF579, SETDB2, FAM171A2, CGREF1, MYH14, SMIM10L2A, ZNF25,
ZNF26, SEMA3D, TCF24, MTSS1, CLSTN3, GLIPR1L1, DLC1, ST3GAL5, RING1, MUC3A, METTL4, CNGA4, ZBTB21, COL13A1, STAC2, GATA6, CCHCR1, SMTNL1, SPATA24, NBPF12, ANO8, NOMO3, PKD2L2, MOSPD2, ADGRG3,
VGLL3, CLDN18, DPY19L2, ZNF71, BTBD6, NFIC, RIOX2, CFAP410, ABITRAM, BRD3OS, WHRN, NTMT2, TAMALIN, PIERCE2, PTGR3, GARIN1B, H4C13, CFAP92, IQANK1, RAMACL, SLC67A1, DNM2, RBCK1, EXOSC5, VEGFC,
TP53INP1, TUB, ZNF100, RRN3, CREB3L4, GET1, UTP14A, FGF19, MAPK8IP3, PDE4B, SFRP2, FARP1, NUDC, PBDC1, EEF1G, CHMP5, ATP5PD, INSR, MOSMO, BICD1, RNASEH2B, MRPL21, UFSP1, ITGAV, ITGAL,
ITGAM, ART3, RFPL4AL1, KRTAP2-3, KRTAP2-1, UPK1A, EIF4E1B, LPCAT4, ALPP, CCDC172, ALPI, DDIT3, BHLHA15, BTG4, TAP1, SYCE1, SBSPON, TEX26, DRC7, SFTA2, KRTAP1-1, FKBP1C, NKAIN2, CLEC18B, WNT4,
CXorf49C, PPP1R27, U2AF1L4, SPIN2A, RSPH9, ABI3, KRT31, IL26, ADCY10, OR8J3, OR2C1, SERPINB7, PRAMEF7, GLDN, CAPSL, DEFB132, KRTAP10-7, SLC25A31, IGSF10, LGALS12, LGALS16, NXF2B, CYP2D6, QRFP, MOS,
PSG5, OR8B3, NCR3, UBXN10, HIGD2B, DND1, DAW1, GPR61, DLX1, VAV1, PRPH2, XIRP1, IFNA21, KIFC3, AGAP5, AGAP9, ACSBG2, SCNN1D, BCORL1, ZC3H12A, MXRA8, MAOB, ABCB4, ANTXRL, HLA-DQA1,
HK3, SAMD7, LENEP, SIRPG, KLK3, KLK7, DCDC2B, FBXO48, KLK10, CALB1, RNF225, CER1, TEKT1, IL1B, COMP, ISL1, MS4A2, DNTT, CLEC18C, SORCS2, CCL14, CCL18, CCDC182, EVPLL, MCCD1,
NUPR1, PCDHGA4, DRD4, DRD5, ODF1, FIBIN, MAGEE2, MAB21L1, HUS1B, SLC29A4, HTN1, OR10Z1, CD248, OR4A16, TMED6, BAIAP2L2, SLC6A12, FAM177B, OTUB2, SLC6A14, OAZ3, IL20RB, INHA, SLC32A1, MIEF2,
MCAT, EMX1, TAS2R50, LCN1, TPSG1, PRAMEF19, PRAMEF17, PRAMEF14, PRAMEF10, PRAMEF11, CYP1A2, NOX1, ANKRD60, CTAGE1, CTAGE4, STAMBPL1, SPATA31E1, OR2V2, HHLA2, C11orf98, CTAG1B, RAD51AP2, C2orf15, ADCY7, CTAGE15,
HDAC6, CST4, CLDN34, EXTL1, ZFAND2B, MAN2A2, POLE3, NPY4R, NLRC5, OPRK1, SUPT20HL2, TTLL11, TTLL10, PLAT, RBMXL3, RBMXL2, SHOX2, NIM1K, PAGR1, CH25H, GAGE10, EREG, ARHGAP20, RSAD2, KCNK4,
KCNK3, CCL22, FNDC5, PRAMEF15, FDCSP, EBF2, TMEM109, KRT9, DACT3, ZNF366, BAIAP3, GP1BB, APOM, C17orf107, C10orf120, NCR3LG1, CLEC7A, HS3ST4, OR2T10, TTYH2, ESAM, HHIP, KRT15, KRT13, GABRE,
PAG1, PLA2G4E, DIABLO, RASGEF1C, TMEM150C, RORB, TSPAN10, FCN3, FCN1, HSPB7, HSPB9, HCAR1, IL12A, ZNF674, PRSS56, SLFN12L, DHRS7C, AGR2, NAP1L5, PTGDS, TBC1D28, WDFY4, LPAR6, C5AR1, ABCA10,
ADIRF, TECRL, PLGLB2, AOC3, MGAT5B, CMPK2, ADGRF5, LST1, ACTR3C, EPDR1, ROM1, PPEF2, POTEG, POTEE, POTED, ARMCX6, KRTAP10-8, FGF11, LAMP5, TRPM2, CD82, PPY, REEP1, ANKRD1, KIR2DS4,
ZNF296, SLC28A1, OR51Q1, MYCN, PTPN7, HTR4, ALLC, TEX38, RGPD5, LHB, IFNG, GABRG1, TGM2, OR10G7, ISX, PPP1R3F, MSANTD1, COL12A1, HEPACAM, MMP13, SHISA3, KRTAP9-3, OR5I1, OR4M2, MYOZ2,
TMEM88, IFT57, LPA, DKK2, C5orf46, TRIM64C, MAGEC3, DCST1, OR6B1, WNK4, MRGPRX1, PRG2, CD38, TSSK1B, MAFF, CHTF8, HOXB9, RUMY1, KRTAP20-2, EN2, MS4A6A, METTL21C, KRTAP4-9, KRTAP4-8, BTBD16,
PCDHGA12, RNASE2, RNASE6, CCDC89, OTOL1, FGF3, DDX53, NPS, COL2A1, EXOC4, ARSH, XAGE5, XAGE3, LOC102724877, DCHS1, NWD2, STEAP4, HES2, SLC22A6, NPDC1, ADCYAP1, EVPL, ABCA2, PRR27, PRR22,
THEMIS, ITIH6, TPPP, SPACA7, PLXNA3, OR4P4, HMX1, KLLN, ATP1A3, ASGR2, PRAMEF9, LGALS7, TAS2R19, TAS2R13, DIO1, SLC37A4, BFSP1, MMP26, B3GNT3, HLA-DRB5, OXT, KRT78, OR2G6, GIMD1, NMNAT3,
BRICD5, ACTR5, NPIPA5, SHE, NUDT17, CCDC30, PHYHIPL, FAM89A, PAEP, BCHE, FOXO3B, PARP10, MOGAT2, LCN15, ARPP21, RPUSD1, SMCR8, ABHD14A, GNAT1, CACNG1, PTGER3, OR13C5, GUCY2D, GSG1, PRAMEF20,
ADAMTSL5, TRPV2, THRSP, SLC5A11, DTX3L, UNC45B, BRS3, AKIP1, TGFB2, C19orf38, SPINT3, GPR21, SIRT2, OR4S2, SNX4, AKR1C1, GRIA2, SLC30A2, EML3, BATF, RAB3A, MRM1, SIGLEC9, FOLR3, MANSC4,
CEP295NL, PRX, CD300C, CSMD3, SLC16A3, SLC15A5, PAX6, MBD3L2, MBD3L4, DSG4, DCUN1D3, TKTL1, AADACL4, AADACL3, LMO1, LMO2, ELSPBP1, CDKN2D, CCL3, CES5A, FRMD8, VSTM2A, CYP4A11, OR10A3, OR10A5,
OR10A4, CLEC19A, ZBTB42, AMTN, TBX15, CCNB3, CASP4, CASP5, CASP1, KRT28, NBPF19, BOLA2B, UNC13D, DEGS2, BHLHE23, C4A, GPR155, TM4SF4, CILP, PKP1, MBLAC2, MYRF, INSM2, PNMA6A, CELA3A,
GFRA4, UGT1A8, OR2A42, CD40LG, FGL2, PRICKLE3, SPINK1, CELF6, SDR9C7, ALOX12, INPPL1, ADCK5, SCN2B, XAF1, OR5C1, CST9L, RXFP4, FBXL8, ROBO3, MAGEB18, MS4A4A, AKR7L, WDR88, JAG1, LCE1F,
LCE1B, ZNF507, SLC5A1, CARD14, TIFAB, BTN3A2, NAPSA, RASL10A, LILRA4, SRMS, SOX8, INHBC, ABCC9, SLC6A18, ELF5, FOLR1, COL7A1, LAPTM5, HLF, TMPRSS11A, XPNPEP2, KRTAP10-11, GJA8, TPBGL, CFHR4,
PIGZ, FABP9, MBL2, AKAP4, AKAP6, MEP1B, GUCA1B, KBTBD13, FFAR3, TBX22, CYP26C1, KLF14, FLG, IZUMO1, LIPI, OR10AD1, ACTL8, SLC4A10, ACTL10, HYI, PEX1, PTPRO, LTBP2, TUBA3C, CCDC15,
LGALS7B, MAGEB4, TRIM68, BIK, ERVFRD-1, ESM1, SCN4A, CD48, IL31RA, GAST, OR51B5, CUL9, LDHAL6B, CATSPERD, MSX2, HCN3, SCRT1, GPATCH1, OVOL3, RSPH14, MIP, SH3TC2, DEFB104A, SPATA31D1, PRRT4,
AMY2A, AMY2B, C1QL4, SEMA3B, C1QTNF1, PRR15, C19orf47, IFNL2, SPARCL1, MYOC, SPDYE16, SPDYC, OR4Q3, EXOC3L2, FOXI3, CCR3, CDKN2C, CLDN24, ZNF512B, ZFP1, GLIPR1L2, OBP2A, NR0B2, CELA2A, PGLYRP3,
SASH3, SAA2, PPOX, GINS3, PLD4, PGA4, VCX3A, PPP1CC, ABHD11, OPN5, OOSP2, BCDIN3D, FMR1NB, FAM131C, OR2D2, PABPC1L2A, FRK, GPR135, NPIPB8, ZNF683, DYNAP, CCDC42, SRXN1, POU2F3, RNF186,
MS4A3, SYT15, ATP6V1G3, TRPA1, GATA2, HNRNPCL2, ABCA9, ZNF705A, ADORA2B, KCND3, BHLHE41, UGT2B4, IMPG1, PCP4L1, OR52E4, NPVF, RAB36, DOK2, HSPA6, TTR, MIOX, TFF1, TFF2, TMPRSS2, ANO3,
C20orf202, TBC1D3H, TRIM49D1, FMO3, DPP7, STMN4, AMY1A, DUSP9, DUSP3, OR51E2, CSN1S1, BMP15, PLN, SPEM1, CXCL10, TRPC7, MGAM, VGLL1, GPR39, SCEL, ADPRHL1, CD300LF, TRAPPC3L, C2orf72, TAS2R60,
TYROBP, PROP1, ZNF728, OR6N1, OR6N2, STATH, SELE, NECTIN4, RTL8B, ALPG, GGTA1, TBC1D3G, NAA80, H4C1, FCSK, FAM237B, CRYZL2P-SEC16B, LOC122539214, DEPP1, PLAAT4, NSG2, H2BC9, CCN6, PIERCE1, TBXT,
NALF1, CLXN, DIPK2B, TRARG1, MTRFR, CABCOCO1, SPATA46, CFAP157, ECRG4, DIPK1C, H2AB3, DEFB131B, ITPRID1, H3-4, TEX47, H2AB1, PRR23E, CFAP107, CCDC197, CFAP299, CCDC188, MINDY4B, TBC1D3E, DYNLT2, GNG5B,
SMIM45, CD8B2, LOC124904542, PNMA8C, H2BK1, CIMAP1B, TMT1B, C1orf232, CIMAP1C, MAP3K4-AS1, CPNE8-AS1, TSNAX-DT, ADAMTSL4-AS2, IL6ST-DT, DAAM2-AS1, PNMA6E, THSD8, ETDC, OPN1MW3, SCYGR10, FAM236C, LOC112267897, CT47C1, SPADH, LOC122455340

Decreased expression (579):
KIAA1671, FKBP8, PCYT1A, ZMYM5, TBPL1, RHOQ, VKORC1, NME7, SNX24, PEX2, PDGFA, MAPRE2, IL4R, ZNF302, MARCHF6, PBX4, PTCD2, ARL13B, URB2, NIBAN2, KIF13B, PLAU, ACO2, UBE2G2, CABIN1,
GREB1, NCBP2, RPS6KA3, CAMSAP2, DNAAF9, RAB11FIP2, ARSK, GEMIN4, ZNF568, SPEG, GALNT8, UBALD1, EED, AMMECR1L, METTL17, ASAP3, PTPN23, CKAP2L, TK1, WBP1, SMYD5, ZNFX1, POLDIP3, SULF2, GLYATL1,
CNPY3, TSKU, TBC1D10B, AHR, CLK2, LPAR4, SYTL1, ALDH2, VWC2, VSIG10L, TYSND1, TIMP2, SEL1L, RFC5, KDF1, DHX16, SRSF12, PLAAT5, SCAMP4, CD72, CSK, ALG6, STARD3, ITPR3, PHKA2,
CALCB, GAS6, TNFRSF1B, CINP, GPCPD1, MACIR, CYBC1, FTCDNL1, ANTKMT, SEPTIN3, QARS1, ZNF839, CPEB2, DIP2B, ADGRG5, TRIM66, SFT2D2, ARSB, TSPYL5, ZNF790, KIAA0319, ATF5, EIF4G1, CHST12, G6PD,
ANKRD52, TTLL4, GNE, PLXNB2, SLC22A17, TPRN, MVD, OGDHL, TRIM14, FOXA3, ABHD16A, NCOA5, SPICE1, IFT172, APH1A, BRD10, TEAD4, ASTN2, VMP1, FANCA, CAMK2G, KCTD3, GGNBP2, RPN1, MEAF6,
HES6, MAK16, PTPN5, TPX2, BAX, SLC71A2, AGO1, PI4KA, DHX57, SHROOM2, UMAD1, CRCP, ERI2, PYCARD, ING2, GXYLT1, PALD1, POMK, CNBP, KAT6A, PEX7, LSS, NDUFAF4, ZNF660-ZNF197, GNA13,
PAAF1, DICER1, LRAT, RBM5, MAGI3, TACC2, RFX1, PPA2, MAP1LC3B, GIGYF1, BID, ZNF322, SRSF8, SRSF5, SNX25, TRIM4, DDX19B, SLC25A11, IGFBPL1, PXYLP1, DNM3, REXO4, AKAP1, PTGFRN, RALGPS1,
GSPT2, ACOT7, GNAI2, GNAI3, RALGDS, MTHFD1, PYCR2, LSM14B, ZRANB3, PTPRJ, SERGEF, DPH3, IFT20, EIF2B5, UBE2V1, FBN3, CPT1C, SBNO2, WDTC1, MREG, SPRY4, PDRG1, IFNAR1, IRAK4, ZDHHC2,
LIAS, CCBE1, SNX8, PGAM1, MED15, HP1BP3, AFF2, CSMD1, ZNF672, ARHGAP31, TAOK3, PQBP1, ZDHHC4, YBX3, ZNF202, LRRC8D, LRRC8B, NETO2, GLCCI1, FAT3, RNF214, RNF213, NKIRAS1, SCAND1, LMAN2,
LRRTM3, LHX4, SCOC, LNX2, C3orf52, GTF2H3, PLIN3, EGFL7, MOV10, ISYNA1, SMARCAL1, SMARCAD1, CHPF, SLC48A1, FKBP5, OTULIN, TBCE, BEND7, GRAMD1C, TUBGCP5, ST6GALNAC5, CCP110, SUDS3, MDC1, GORAB,
PTPDC1, TMEM44, USP40, CDC42EP3, RGMA, JADE3, MOSPD1, RBL1, RSRC2, CNNM3, ZIC2, USP5, SRRD, H1-4, DAG1, OBI1, DIPK2A, SEC61A2, TMEM268, CYREN, FHIP1B, AFG2A, SAMTOR, PSMB6, POLR1H,
TWNK, GSDME, RAB33B, ATP5F1C, BUD23, BEX4, MMP24OS, COQ8A, PRUNE1, TRIR, LDB1, SGTA, BICD2, PRKCG, LGMN, RABEP2, ZNF772, NAA38, ZNF655, RANBP3, BDP1, FAH, ZNF251, PRKCH, CDK2,
EDC4, NUBPL, SLC25A38, RTKN, RPS6KC1, ING1, TMEM11, MTMR7, STXBP5, TMEM200A, PCK2, CYYR1, CITED4, TYW1, SERPINB6, SCAMP3, L3MBTL3, L3MBTL4, SERAC1, BPNT1, RANGRF, SYNPR, CNOT11, ALG1, SOCS1,
NGRN, FAM217B, KLHL12, PNPLA8, C21orf91, PHTF1, LSG1, TXNRD3, UBE2E1, TMEM263, CHRAC1, MTUS1, LONP1, NDUFAF5, RNF126, COL1A2, PTPN9, CCNF, UAP1, ZNF821, NCAPH, PDAP1, LAMP2, TTC9C, JPH3,
PAFAH1B1, HS3ST3B1, GSK3A, FGF13, TMX2, CYP20A1, ZNF732, PIAS2, PIAS1, SMG6, FAM199X, ADAMTS16, C12orf56, POLR1A, TOR2A, POLE4, LRP5, EXOC5, CENPK, LOXL2, KIF1B, WDR25, DLG4, COPS6, GEMIN5,
LARP1B, HMBOX1, UBTF, PAPSS1, ZNF394, MAPKAPK3, CENPF, PFKM, AMOTL2, NMRAL1, NOL4L, VANGL1, ZSCAN10, ZNF709, ZNF700, SMAD3, ZNF627, BRD8, POLD4, ZNRF2, DAPK3, PGS1, TBC1D15, MXI1, MRPS18A,
STK38L, ASTN1, KLF6, MAMDC2, BSCL2, BROX, FEN1, MFGE8, TMED7, ZNF473, ROR2, ZMYND19, SEC22B, DNAJC24, BAG1, BAG4, FAM120A, TADA1, LMTK3, MFSD12, SPG11, SERINC5, UBE2D4, GTF3C5, TRIP6,
WDHD1, LAGE3, SIGMAR1, FAAH2, EXOSC4, DDX20, TTLL3, NOA1, ASPSCR1, PKN3, ACSBG1, SMIM7, SREBF2, DIMT1, RBM23, CPSF1, PFDN4, KNTC1, DCTN2, COX15, LARP6, ZFYVE21, NUDT15, ZC3H12C, SLC16A2,
ELK3, CEP97, FGFR4, PDE3B, HIBADH, SUSD1, ARHGEF10L, PAIP2B, CHCHD3, ZNF189, TSPYL1, PLSCR4, GUCY2C, SH3RF1, WWC1, ZNF611, ZSCAN23, YWHAH, RPAIN, ATF3, B4GALNT3, HECTD2, USP36, NRXN2, HMG20A,
TBC1D5, SNCAIP, ANKRD46, MRPL23, RAVER1, DR1, TTC8, PGGT1B, MPP2, MPP1, SP1, ATP2A2, ZNF263, ATG16L2, FMN2, BSPRY, LRP1, RBM33, MTURN, SRBD1, GTF2A2, MAP2K5, DENND10, ZNF83, TBCD,
DGKH, TCEAL9, IVD, HMGN5, RRAS, POLD2, PRPF39, DCXR, EPM2A, SGSM3, GYG1, KMT2B, POLE, SERINC2, TAF8, CBL, TPD52, GABARAPL1, SPCS3, SAV1, RERE, DCAF6, HEATR5A, PBX3, KAT7,
SDCCAG8, LAMTOR4, HCN1, SYPL1, VAC14, TIMM17A, PDCD4, AGO4, ADCY9, HRAS, SUPT6H, MRPS18B, SMDT1, PLEKHH2, H3C2, OCIAD2, TPM4, RNF10, JUND, NUFIP1, KCTD2, MTFP1, RGP1, DNAJA3, MRFAP1L2,
NHSL3, YWHAE, SEMA3E, MRPS24, METTL16, DHX30, MCM4, RCC1, TRAPPC6A, OSBP2, ZRSR2, PACS2, ARMC6, DHRS7B, PNRC1, POLR1G, ZNF525, DOCK4, B3GALT5, PHLDA1, CCDC57, GALNT18, NUP160, BTBD1, CECR2,
RMI1, AKR7A2, H1-5, FBXW10B
